Organism: Homo sapiens
Source: Enrichr library Sciplex Drug Perturbation Signatures 2025
Set type: genes differentially expressed after treatment with a drug or compound
Resource: https://jaspar.elixir.no/

Up-regulated or higher (500):
ATP2B1, EIF2AK4, IGFBP4, ABCC2, ATG7, RBMX, ENOX2, KRT18, TXN2, ADD2, CPSF7, RPLP1, UPF2, SLC25A5, BLTP2, SEC14L4, MTPN, S100A6, CNNM1, ANKRD52, TTL, EGLN1, STK25, LARP1, RAD51D,
EIF4B, IKBKB, DBF4B, RPS5, EPAS1, PPIB, MBNL2, IRS1, TNFRSF12A, UTY, MED13L, BTG1, CALR, HSPA8, DOCK3, DENND5B, ASPH, PACSIN2, TM4SF20, PPP4R3A, SCARB2, TRMT61B, NDUFS1, DIP2B, B4GALT1,
PLEKHA6, OPN3, ACTN4, PRAG1, SLC7A5, CYBA, ATL3, AAK1, PLEKHA1, VASP, HERC1, NHSL1, CCM2, ACOD1, TMPO, SOX4, PHGDH, DHDDS, SRRM2, S100A10, PROS1, PDE10A, HSPB1, LRP6, STIP1,
SEC62, HNRNPH1, PARP1, RPS15, PHIP, PPP1R10, RPS3, ANKS1B, CEP350, MALT1, MUSK, UACA, TESC, RRM1, PRKDC, KIF1B, ATP5MF, SNRPB, ALDH3A2, MARK3, ZBTB38, GPBP1, CAPZB, ZNF562, CKAP2,
METTL8, CBX5, SEC61A1, TOP2A, PAPOLA, CKAP5, MAZ, MMAB, CELF1, BBS9, DEK, ZNF618, RASAL2, CENPE, PROC, RBM15, ZMYND8, GSK3B, HSP90AB1, PPP2R1A, SKIC3, SOD1, ATG5, RDX, CHUK,
WDR11, EIF4G1, XRCC5, DYNC2I2, FAT1, PLEKHA5, ATP1B1, IER3, SERBP1, PPP3CA, GPC1, ADGRA3, AFTPH, RBBP6, TUFM, STOX2, HPS5, MCM4, KDELR1, STAU1, ATXN10, ZNF106, SERPINB1, USP22, PRR11,
ACACA, GMPS, SPTBN1, FXYD2, AKAP11, CAVIN1, NSRP1, CLSPN, PROCR, LOC112694756, HMOX1, CENPF, HUWE1, RPLP2, KTN1, RPL14, EIF3B, RYK, SCARA5, CCDC150, PCDHB16, PSD4, ARF1, ANXA1, DDX52,
PKM, B3GALNT2, SFT2D2, MZT2B, IPO9, KLF12, AGO2, TAPBP, OSGIN1, NRP2, SBNO1, UBR4, JAK1, ZNRF3, SRP72, SRRM1, PA2G4, HACD3, SLC2A1, NFE2L1, THSD4, MRPL13, COP1, RNF167, ZNF367,
SLC7A7, PGRMC2, EIF4G3, SLC25A17, KPNB1, RPS6, LUC7L3, ANGPTL4, TARS1, NAA50, AREG, RAD51B, MPDU1, FXYD5, AMIGO2, MORC4, NXPE3, CDCA8, ATG12, GCNT2, RAB10, CALM1, KIF4A, ATG10, MRC2,
UGDH, HMGCS1, PLPP1, XPR1, BOP1, SLC31A1, MARCKS, CAPN1, SLC38A2, ZCCHC8, ABTB3, PDE4B, DIAPH1, DCTN1, MICU2, NUP205, ZNF565, SMC3, GATAD2B, MRPL4, SCD, DHX9, TRRAP, VDAC3, UBA1,
FLOT2, POLK, RHOC, ITSN2, MKI67, YWHAZ, SNRPA, AKR1C1, UBE3A, RPL19, ETNK1, CUEDC1, CSE1L, SEC31A, SETD5, SRBD1, EREG, EIF5AL1, TCF20, RPS18, TDG, SIL1, SMARCA1, PTGES2, CEACAM6,
NEIL3, WWOX, MYO1B, HEATR5A, LRRC23, NCAPD2, EPB41L2, ATRX, CAMK2D, ZFP64, LRRK2, LNPEP, PRDX1, PRELID1, RICTOR, ARHGAP32, TNFRSF1A, STK10, HLCS, KMT2E, SQLE, ZBTB44, YWHAB, ACER3, RPL27,
LUZP1, MEGF8, ENO1, NBEAL1, ZFP36L1, ANXA2, CLIP2, RALA, GXYLT1, GNPDA1, UBL4A, ANKIB1, ELOF1, KLHL25, NEDD4, RPH3AL, USP54, EIF3K, EMP3, UBR5, NDUFA10, UBE2S, RPS19, ECI1, ESF1,
MDH2, RGS3, RNFT2, ASAP1, UTP20, NAA25, CDC123, ARL4C, DNMT1, GLS2, PLCE1, TMEM43, FLII, MARK2, USP49, ALDH1A1, ADAM17, CPLX2, SACS, PON2, CCND3, H1-10, IQGAP2, SYNE2, RB1CC1,
GAPDH, MOSMO, SCML2, ERI3, MAP1B, NACA, USP25, LMAN2L, GLIS3, CENPX, CCT7, PRRC2C, VIM, RPL8, ASPM, CENPP, IGF1R, ERO1A, MAU2, UGGT1, NARS2, AKR1B10, CLIP1, PFN1, MYH9,
BCAS3, SLF2, PXK, LRP8, GABRB3, CLTC, ODR4, ECT2, NHERF1, ANP32E, SLC11A2, FBXO22, NR6A1, UBAC2, NQO1, FUS, AKAP1, TMEM131, MLEC, RSL1D1, MAP7, RNGTT, GCLC, CDIN1, TMCC1,
SRGAP2, REEP4, PARN, RSRC1, PDIA5, NRCAM, MRPL3, MGST1, RPL28, POLR1A, WDR62, IKBIP, PDCD11, PDS5B, H4C3, TLK1, TAOK1, RAD18, MIS18BP1, AURKB, NIPBL, KDELR2, SLC3A2, GATD1, NSD1,
CENPK, NCAPG2, VPS54, SCAF11, AOPEP, ALDH3A1, CRTAP, SMARCA5, ANKFY1, UBC, TMX3, CTSS, MRTFA, RPL9, HSP90AA1, BRD7, ROCK2, CYP24A1, CCT4, IL18, EFTUD2, TUBB, COG5, ZFR, HADHA,
HERC2, PTMA, NRIP1, TBC1D5, TAF3, ZFAND5, AP3M1, PALLD, HSPA5, RSPO3, POLA1, RPS16, EDEM2, S100A4, AKAP12, ARPC3, HNRNPAB, U2SURP, CNKSR3, BTN3A3, RAD54L2, HNRNPA2B1, PDE6D, DNAJC5, PPP6R3,
DST, SCGB1D1, ZKSCAN1, TRIR, MAP4, IRS2, MACF1, GOLGB1, MELK, AKR1C2, GCNT3, PACS1, CDK19, TM9SF3, RPS7, CD151, KANSL1, AKAP10, SMG6, DNM1, B4GALT5, MACROD1, RPL30, TUBA1B, MLLT3

Down-regulated or lower (500):
ABCC3, ABCC4, ACIN1, ADAM9, AGO3, AGR2, AHI1, AK1, AKAP13, AKT3, ANKH, ANKRD10, ANKRD30A, ANKRD44, ANXA4, AP1S3, APPL2, APTX, AQR, ARHGAP24, ARHGAP26, ARHGAP5, ARHGEF28, ARID1B, ARIH1,
ARL15, ARPC2, ARRB1, ATOSA, ATP6V1A, ATP8B1, ATXN1, ATXN2, AUTS2, BABAM2, BAIAP2L1, BBX, BICD1, BLTP1, BMPR1A, BPTF, BRAF, BTBD9, CA12, CACNA1D, CACNA2D1, CALM2, CAMK1D, CANX, CAPNS1,
CATSPERB, CCDC91, CCNYL1, CD109, CD46, CDC42BPA, CDC42EP4, CDC42SE2, CFDP1, CHCHD2, CHCHD3, CHD9, CHKA, CHST11, CLINT1, CLU, CMIP, CMTM8, CNOT2, CNTN1, CNTNAP3B, COBL, COL5A2, COMMD1, COPB1,
COX6A1, CP, CPM, CPPED1, CPT1A, CRACD, CRIM1, CSGALNACT1, CSPP1, CST1, CSTPP1, CTSB, CUL5, CUX1, CYB5B, CYP20A1, CYSTM1, DAPK1, DENND4A, DGKD, DIAPH2, DIP2C, DNAJC27, DNM2, DOCK5,
DPP8, DPY19L3, DROSHA, DSCAML1, DSG2, DSTN, DYM, EAPP, EARS2, ECE1, ECPAS, EDARADD, EEF1D, EFNA5, EGFR, EHBP1, EIF3A, EIPR1, EML4, ENAH, ENSA, EPB41L4A, EPC2, ERC1, ERC2,
ERICH1, EVA1C, EYA4, FAF1, FAM13B, FAM168A, FAM20B, FAM222B, FBXL17, FCGBP, FCHSD2, FDPS, FGD6, FHIT, FILIP1, FN1, FNBP1, FNBP4, FOSL1, FOXK1, FOXK2, FOXN3, FOXP1, FUT8, GALNT15,
GBE1, GFPT1, GGNBP2, GIPC1, GLB1, GLG1, GNA12, GNAQ, GOLM2, GOLT1A, GPATCH8, GPC6, GPCPD1, GPRC5A, GRAMD1A, GRAMD1B, GRB2, GRID1, GSR, GTF2IRD2B, H2AZ2, HDAC8, HEATR1, HEATR5B, HERC4,
HGSNAT, HIP1, HKDC1, HM13, HOMER2, HP1BP3, HSDL2, IARS1, IFNAR2, IGF2BP2, IGSF11, IMMP2L, INPP4B, IPO7, ITFG2, ITGA3, ITGB1, ITGB4, ITGB5, JMJD1C, KCNT2, KHDC4, KHSRP, KIAA0319L, KIF13A,
KIF13B, KLHL23, KLHL24, KRIT1, KRT8, KRT81, KYNU, LAMB1, LARS1, LCOR, LDAH, LDLR, LGALS3BP, LIMD1, LIPH, LITAF, LLGL2, LMBR1, LMNB2, LONP2, LPGAT1, LPP, LRBA, LRMDA, LRP10,
LRP1B, LTBP1, LUC7L, MACROD2, MAP2K4, MAP3K20, MAPK10, MAPK1IP1L, MBD4, MCPH1, MCU, MDM2, MECP2, MEIS2, MICAL3, MIDEAS, MLPH, MLXIP, MORF4L1, MPG, MPRIP, MPZ, MSI2, MTA3, MTHFD1L,
MUC5AC, MUC5B, MYADM, MYO10, MYO15B, MYO1D, MYO1E, MZT2A, NBDY, NBEA, NCKAP5, NCOA1, NCOA2, NCOR2, NFE2L2, NINL, NLGN4Y, NOSTRIN, NR2F2, NRP1, NSMCE2, NT5C2, NTN4, NTS, NUDCD3,
NUMB, NUP107, NUP98, OLA1, OPHN1, OSBPL10, OSBPL3, OSBPL9, PAN3, PAPSS2, PATJ, PAWR, PCCA, PCDH9, PCED1B, PCNX1, PCNX2, PDE1C, PDE3A, PDE8A, PDLIM5, PIGL, PIK3CB, PIKFYVE, PIR,
PITPNC1, PLA2G4A, PLAUR, PLCB4, PM20D1, PMM2, POGZ, POTEF, PPARG, PPP1R12B, PPP6R2, PRG2, PRKCA, PRKCSH, PRKRA, PRKRIP1, PRPF6, PRRC2B, PSMA5, PSMD12, PSPH, PTBP1, PTGR1, PTP4A2, PTPN12,
PTPRA, PTPRJ, PTPRK, PTPRM, QKI, QTMAN, R3HDM1, RAB11FIP1, RAB1A, RAB27B, RAB6A, RAB7A, RAP1B, RAP1GAP2, RAPH1, RBBP8, RBFOX3, RBM26, RBM39, RBM47, RBM6, REEP3, REEP5, RERE, RFX7,
RHPN2, RIC1, RIN2, RMND5A, RNF19A, RNF213, ROBO1, RORA, RPL12, RPL13A, RPL27A, RPL32, RPL37, RPL7A, RPS11, RPS9, RRP1B, RUSC2, SCAI, SCFD1, SDCCAG8, SEC11A, SEMA3A, SEMA4B, SEPTIN10,
SEPTIN6, SERPINA2, SERPINB6, SESTD1, SETBP1, SF3B3, SGCD, SGMS1, SH2D4A, SH3RF1, SHANK2, SHLD1, SHLD2, SHTN1, SIPA1L3, SKIL, SLC10A7, SLC12A2, SLC23A1, SLC2A13, SLC30A9, SLC35F3, SLC39A11, SLC4A7, SLC9A7,
SMAD3, SMIM44, SMOC1, SMURF2, SMYD3, SNX29, SP3, SPG11, SQSTM1, SRSF4, SSH2, SSR1, ST6GAL2, STAT3, STK39, STYXL1, SVIL, SYT1, SYT17, TALDO1, TANC2, TASP1, TBC1D8, TBC1D9, TBC1D9B,
TBL1X, TBX18, TCF7L2, TENT2, TFCP2, TFPI, TFPI2, THSD7A, TM4SF1, TM4SF4, TMBIM6, TMC5, TMEM120B, TMOD3, TNFRSF10B, TNPO1, TNRC6B, TNS3, TOP1, TOP6BL, TPM1, TPM4, TRA2A, TRA2B, TRERF1,
TRIM16, TRIM24, TRPC4AP, TRPM7, TSG101, TSPAN14, TUBGCP5, TXLNA, UBE2D2, UBE2E2, UBE2H, UBE3C, UBXN7, UGGT2, UNC13A, UNC13B, UNK, USP3, USP34, USP37, UTP6, VPS35L, VPS50, VSIG10, WAC,
WDPCP, WDR20, WDR44, WIPF1, WSB1, WWC1, XPO1, XRRA1, YIPF4, YWHAQ, ZBTB20, ZC3HAV1, ZCCHC7, ZDHHC17, ZDHHC20, ZER1, ZFAND3, ZFAND6, ZFP36L2, ZMAT4, ZNF207, ZNF33A, ZNF507, ZNF609, ZNF638

Gene list: A549 FLUOROURACIL 10NM 24H
